Silenced gene: SNCB
Species: Homo sapiens
Database: CM4AI KOLF21J CRISPRi Gene Perturbation Atlas, Harmonizome

Up-regulated genes (301):
ABCB6, ABCC6, ACOX2, ACSL5, ADRA1D, AHNAK2, AKAIN1, ALB, ALDH1A1, ANKRD37, APOBEC3G, APOL1, ARHGEF38, ARID5B, ASGR2, ASIC3, ASIC4, ATF7, ATP13A5, AVPI1, AZIN2, B3GNT8, BLOC1S3, C10orf67, C17orf100,
C17orf78, C1QTNF6, C1QTNF7, C1R, C2orf68, C7orf78, CALCA, CAMK1G, CARD18, CARM1, CARNS1, CASQ1, CASS4, CC2D2B, CCDC184, CCDC92, CCNG2, CD300A, CD68, CDHR2, CDT1, CHCT1, CHD5, CHI3L2, CHL1,
CHRNA9, CHST11, CIMIP5, CLEC9A, CLRN1, CLYBL, CMTM2, CNTNAP4, CTNNBIP1, CXCR4, CXorf65, CYP2C18, DDR2, DIO2, DNAAF1, DNAH8, DOK7, DRC10, DRC3, DUSP4, DYNC2I1, EFCAB11, EFCAB8, EMX2, ENPP6,
EPOP, EQTN, EXT2, FADS6, FAM110D, FAM221B, FAM240C, FETUB, FIMP1, FRMPD1, FUT3, G0S2, GAA, GCFC2, GGT5, GLYATL1B, GNG5B, GPCPD1, GPR173, GPRC6A, GSTA2, GTSF1, GUCY1B1, GUCY2D, H2AC1,
H2AC6, H4C1, H4C11, H4C14, HADH, HAUS8, HIGD2B, HIPK4, HMG20A, HMGA1, HPX, HRCT1, HRH4, HSPB9, HTR1E, HYCC1, IDNK, IGFBP5, IL26, INPP1, INPP4B, IQSEC2, IRAK2, JAK1, JHY,
KATNA1, KCNK3, KIF19, KIF1B, KLF5, KRABD3, KRT23, LAMB4, LAMP3, LOC122539214, LRRC66, LTBP2, LY96, MAFA, MAP1LC3C, MARCHF9, MBD1, MBOAT4, MLN, MMP28, MTX2, MUC20, MYH15, MYOM3, NCBP2L,
NDNF, NDRG1, NDUFA9, NKX1-2, NLRP7, NOS2, NOX1, NOX3, NOXA1, NPIPB7, NR5A1, NRROS, NUDT15, NUP58, OR2A7, OR51B5, OR51I2, OR52A5, OR52N2, OR56A5, OR6A2, OR7D2, OSMR, OVCH1, P2RX4,
PAICS, PALMD, PAMR1, PCDH11X, PCDH20, PCDHA10, PCDHGC3, PCMTD1, PDE2A, PDE6A, PDSS2, PDZD4, PHC3, PHF24, PIH1D2, PIRT, PIWIL3, PKD1L1, PKHD1L1, PLEK2, PLK3, PMEPA1, POLR1C, POLR3D, PRB2,
PRELID3A, PROB1, PRPF8, PRPH, PRR19, PSMA8, PTAFR, PTK6, PVALEF, PVRIG, PYCR3, RAD21L1, RAMP3, RASA4B, RASD1, RFPL2, RNF166, RNF207, ROBO1, RRAD, SAG, SAMD11, SAXO1, SCARA5, SCARF1,
SCGB1A1, SCRT2, SEMA3D, SERF1B, SERPINA10, SETMAR, SFRP1, SFRP5, SH2D3C, SH3RF1, SH3TC2, SHC2, SIRPB2, SLC24A4, SLC26A7, SLC31A2, SLC36A3, SLC38A12, SLC39A10, SLC43A2, SLC6A1, SLC6A3, SLC8A3, SLITRK1, SMOC1,
SPAG8, SPATS1, SPDYE11, SPHKAP, SPINK14, SPMAP1, SPX, ST8SIA4, STRIT1, SULT6B1, SVEP1, SYNE1, TACR2, TAFA3, TAPBPL, TAX1BP3, TBX20, TBXT, TDRD6, TEX53, TFEC, THTPA, TMED6, TNS4, TP53TG5,
TRHR, TRIM17, TSKS, TTC21A, TTLL2, TTYH2, TUBA4B, UBXN11, USP26, USP42, VAMP5, VN1R1, VSIG1, VWA7, VWC2L, WBP1L, XIRP1, ZBBX, ZNF296, ZNF324B, ZNF404, ZNF530, ZNF534, ZNF541, ZNF582,
ZNF624
